Gene list: GSE133087 1 V 2 METFORMIN HUMAN
Species: Homo sapiens
Database: Enrichr library RummaGEO DrugPerturbations 2025
Study: GSE133087
Set type: genes differentially expressed after treatment with a drug or compound
Resource: https://rummageo.com/

Up-regulated or higher (1515):
NFIA, ENOX1, ARSD, GSK3B, CLASP1, STOX2, KIF21A, CPLX4, GSX2, SPTLC3, NWD2, LHX1, ZNF664, RALYL, RIN2, LINGO2, MAP6, SLIT3, SLC35E2B, ARPP21, AK9, ZNF804A, INA, ZNF713, PDE1B,
ACVR2A, CDH17, DOP1B, AMER3, TMEM100, DNAAF9, STK39, ERC2, SMIM14, ZNF570, CDKN1C, FGB, BCL7A, PENK, ANK3, RNF150, HIVEP2, KCNK10, SEPTIN3, BRINP3, TANC2, SLC8A1, EPHA5, MYC, LHX9,
NHLRC1, NRCAM, NRXN1, RIOK3, CXXC4, P2RX3, USP3, APLP1, CLCN4, ARHGEF12, IL6ST, CCDC30, SMDT1, BNIP3L, TP53BP1, CDKL3, EMX2, C5orf58, NCOA6, KIAA0408, ANXA1, CDH19, RIMBP2, NNT, ROBO1,
FGF13, ZNF25, NTRK2, CPEB3, LRRC7, AFF2, CTNNA2, VEGFC, EBF2, RNF144A, STMP1, C3orf70, FBXL16, ADGRG6, HOXA4, GRIA2, ADAM22, ZSWIM5, THSD7A, DPP6, ENPP2, MARK1, SYBU, TSPYL4, EXOC6,
PURG, PCDH11X, RAB22A, RAB2A, SHISAL1, TUBA1A, RPL17-C18orf32, WDR17, RYR3, RAP2A, MPHOSPH8, NPAS3, LSM11, PRKAR2B, INSC, SCN3A, MARCHF6, GOLGA1, EVA1C, COMMD3-BMI1, DNAJC6, CBFB, SLC10A7, TRH, EGFR,
CNST, TMEM163, FRMD3, CEP97, GPR135, ZNF516, DACH1, TMEM35A, SCAPER, SPMIP1, PSD3, YAF2, SIM1, PCSK1, HOXB1, NIPA1, CDKL2, HMX2, GDAP1, SLC16A14, RICTOR, SNAP25, HEY1, FAM168B, NSG1,
TSPAN5, LIG4, DIRAS2, PXDNL, ZCCHC12, CLIP4, SPIN3, LRP2, SOD2, FER, NEXMIF, KCNJ3, TAOK3, MICU3, CETN2, ALCAM, RTL8B, MYCBP2, PPM1K, LRRTM2, UNC79, CDKL4, NR2F2, ANKRD50, RBM18,
POU4F2, LGALS8, ZC3H6, ZBED11, RAB3C, ATP9A, TMEM237, PTP4A1, DPYSL5, SNX19, HS6ST2, ZDHHC21, ARMCX3, ZNF91, RCOR3, ASTN1, FAT4, KLHL42, DUSP12, CAMK4, DNAI3, ZNF800, MAP3K13, PRKAR1A, CDK17,
MRAS, PLCXD2, AGBL4, ZBTB11, CELF6, TAFA1, ANKRD12, ZNF487, TMCC3, CFAP91, LRATD1, NAP1L5, NDRG1, NDST3, DNAI4, CREBRF, SEMA5A, ARL6IP5, PPP3CC, IFIT5, TMEM231, BBIP1, PDE10A, UBE2J1, EFNB2,
LYRM1, DCAF12, TRAPPC2, HMGCS2, ARHGEF7, LRRC3B, ZIC1, SLC5A7, SAMD5, SORBS1, DACH2, CIRBP, MTUS2, PPP3CB, LZIC, BRD10, SKAP2, LUC7L3, CELF5, ZKSCAN7, CCDC60, HOXA1, SYT13, SLITRK1, RMC1,
KHDRBS2, NKAIN3, CYP51A1, AASDHPPT, HEPACAM2, SLC12A2, ABAT, SMAP2, CALHM5, KIF5A, FMNL3, PROC, C11orf71, FRMPD4, CDH12, ATAD1, TBC1D9, RNF141, NRG1, ZNF562, UNC80, BAZ1A, CCDC93, PRPF18, AMOT,
RERE, B3GALNT1, SHC4, TMEM178B, LRFN5, DOCK4, KATNAL1, PHF21B, APPBP2, HSBP1, PRKACB, DCN, HOXD3, ZNF343, BAALC, GUCY1A2, NR3C2, METAP2, FBXL20, ZNF124, SCARB2, NRP1, ARL4C, TM4SF4, EPHA3,
PLCXD3, PRICKLE2, PLXNA4, AMIGO2, SLC4A8, VLDLR, PLXNC1, RTN1, LRRC4C, TRIM13, GLRB, PIK3IP1, CNTNAP4, CDX2, VEZF1, CDX1, TPD52, AKR1C1, MMAA, NELL1, CLIC5, CHGB, C1orf50, RBFOX1, ATP8A2,
SCYL2, SOX9, HMGCR, COL3A1, ZNF880, ZNF706, SUPT7L, GPHN, YIPF4, SQLE, RNF152, RIMS2, BACH2, MORC3, KCNIP1, WDR7, RCAN3, LSAMP, KCNA2, SLC7A6, TSHZ3, ZNF566, WASF1, GREB1L, FGA,
LYPD1, PGM5, FZD9, TCEAL1, BEX4, LDLRAD3, PGAP4, FN1, MEF2C, TMCC1, RPS6KA3, DCLK2, NUDT3, MID2, SETD7, TENT5A, HFM1, APAF1, DIDO1, SLAIN2, SCAND3, TRIB2, DNAH7, TENM4, ACSL4,
SERP2, ANKRD13A, B4GALNT1, ZNF547, PLAGL1, CLHC1, ZYG11B, RND3, MAGI3, PARP6, GTF2F2, PEDS1, SOX5, TSC22D3, STAT4, SAMTOR, BTG2, GET1, ZNF503, ISX, NEGR1, HSPA12A, TSTD2, BEX2, FNIP2,
EPHA7, DCP1A, ST6GALNAC5, PCDH15, TMPRSS4, ESRRG, KCNB2, MEX3B, HOXD1, RHOB, CPED1, HTR2A, CADPS, SPAG9, ANO5, NDFIP1, CDKN2D, KLHL29, GLP1R, MTMR4, MGAT4C, HSBP1L1, ZHX3, KLHL2, IMPG2,
MAP3K2, NPRL3, ZFP30, WDR37, ZEB1, TMEM196, CASK, SGCZ, TMEM65, RASSF2, GPR161, ZNF763, GRK4, THEM4, AGTR1, CLIP1, ZNF197, HIPK3, SDCCAG8, FLRT3, MTUS1, PCDH17, UBE2R2, ZNF285, FOXD2,
MTTP, FRMD4A, TRIM44, FBXO25, CHD9, LRRC9, CSMD3, SMIM13, SLC6A5, CFAP43, FAM13B, ZNF300, ZNF568, JPT1, NOL4, POPDC1, SESTD1, TSPAN8, FER1L6, TTC6, MARCHF5, ETNK1, HOXB4, CLASP2, ZNF382,
CDH2, NRP2, GNRHR, DNER, PDS5B, PTPN1, RASGEF1B, FGF14, ARHGAP21, GTF2IRD2B, KIAA1549L, TRAM1L1, LRP12, ZSCAN16, ZNF84, ABHD10, HS3ST1, EFHC1, CRPPA, CYFIP2, PTPRG, ST8SIA4, CAVIN4, SMARCC2, KDM1B,
ZNF44, SYT12, UBTD2, MEIS2, CCP110, DPYSL2, RCAN2, ZNF641, PPP2R2C, GRIA3, PAG1, DDHD2, FAM78B, PRL, CYRIA, DOK5, SEMA3A, GFOD2, B3GNT5, MINDY3, CCNDBP1, CHRNA4, RFX6, LURAP1L, CLVS2,
ATP7A, ARK2C, HMX3, LNPK, GREB1, MAFB, KLHL20, FAIM, GNE, CDKL1, SPOP, ZNF891, DPP10, S100A10, CDK19, TRIM26, SLC7A14, CDKN1B, CCSER1, FOXN2, SLCO5A1, ZC3H12C, MAPRE2, GSTA2, SRSF12,
FAXC, CADM2, DCAF6, SPATA31H1, TMEM200A, SPAST, ALDH2, SLC1A4, NREP, ZNF529, RAPGEF6, CREB5, ATP1B1, IFT81, MAST4, ZKSCAN2, LRRC4, BPNT2, ZHX1, SYNE1, HSPA13, KLHL28, MINAR1, EBF1, HOXD4,
PLEKHG1, NNAT, CFAP206, PNPLA8, MARCKS, SCOC, POU3F2, OPCML, TET2, ADGRB3, SLC44A5, STX7, KHDRBS3, CADM1, KIF3A, HAPLN1, PLD5, PHF20L1, FLRT2, STXBP5, KCTD12, ZNF558, NSG2, PCDHA4, CALHM4,
DMRT2, STAM2, SLC25A21, MXRA7, NTRK3, PRKCE, RTL6, ZNF555, SATB1, SMARCA2, AKAP6, MMD, RARB, TENM2, JAKMIP2, PAFAH1B1, ZSWIM6, APBB2, TUBB2A, MTSS1, GRIA1, PGM2L1, PHF14, FRMD4B, MTMR9,
DCTN6, UBE2QL1, NMNAT2, CHRNA6, TMEM255A, ANKRD36C, SLC39A6, GDPD1, RAB6B, RGMB, XKR4, ZNF528, ANK2, PRKD1, ZNF606, KLHL24, PDZRN4, MYO1B, SLC1A2, MBNL2, FSD1L, SRGAP2, TCAF1, JHY, PPFIA2,
KITLG, TTC28, HMGCLL1, SGCB, NDN, PRKAA1, HOXB3, AKR1C2, ANKH, ZNF280D, SEC62, NTNG2, SLC25A46, DOK6, PKIA, OPTN, GPCPD1, RNF19A, POSTN, ZFP90, PPP1R14C, FGF12, PRDM13, PIAS1, EPHA6,
MNX1, FNDC5, DRGX, NCKAP5, CA10, B3GAT2, DUSP4, EHF, GATA6, HSPA4L, VSTM2B, SMAD1, VWA3A, SYT16, GRIA4, ALPK1, RAB39B, ACSL1, BEND5, CYP1B1, KIF3B, ANKRD42, GPRASP2, PTPRD, TRAK2,
BMPR2, PANK3, CBLN1, NT5E, PLA2G12B, ZC2HC1A, GPR85, TRPS1, SETBP1, FAM107B, NCALD, CEP85L, PMEL, KLHL1, CAMTA1, LRRC49, NIPAL2, SOX17, MKNK1, POU4F1, ZNHIT6, SGIP1, DENND5B, MMP1, FOXO3B,
C19orf12, OTOR, PTPRN2, FYN, IQCK, OGFRL1, ANKRD6, RET, COMMD3, SLC38A11, DNM3, SS18L1, CCDC71L, TRIM36, ZSCAN9, ACTR8, PIK3R3, SST, HYCC2, FRRS1L, AGO4, PCDHGB6, KCTD16, KLHDC10, CPE,
SNRNP27, WDR5B, HINT3, INSM2, ARB2A, SEMA6D, DYNC1LI2, CSGALNACT2, VAV3, KCNH8, CPLANE1, GPATCH11, PRXL2A, RHOBTB3, MAF, PLPP6, CEP170, SCN9A, TMEM200C, MAGEH1, MLLT3, WLS, RIMS1, SOS2, VKORC1L1,
EPM2AIP1, RBM20, PPP2R2B, KLF12, GADL1, TERF2IP, PAPPA2, TENM1, REV3L, MEOX1, KBTBD6, TMOD2, ZKSCAN1, XPR1, ZFHX3, ZBTB41, PCDHB3, MECOM, MEAF6, PTPRU, ZNF117, SOX4, GRM8, COQ7, TRIM2,
APOB, ATOSA, IGFBP5, FAT3, DHFR2, ZNF536, TMTC2, NDRG4, SGPP2, ARHGAP20, FYTTD1, ZIC4, GPR12, DNALI1, AMER2, ZNF234, MBOAT2, PDE4DIP, NEDD4L, KANK4, HOXA3, C12orf76, TGFBR1, SCUBE3, ZNF583,
AMY2B, DST, MYO9A, HOXB7, RSBN1, ACBD5, LNPEP, VSTM2A, SCN2A, HS6ST3, RBM4B, ZNF704, SVBP, F2R, TMEM176A, KCTD7, PLK2, FGF18, PDE11A, ANKRD36, HGSNAT, RUNX1T1, C1orf216, ENC1, ZNF112,
ALDH5A1, GPRIN3, RBFOX2, CAMSAP2, TNFRSF19, HENMT1, RSPH3, DYNLT2B, ZMYND11, MYO5A, CLCN6, MEGF9, NBEA, HOXA5, SCG2, STX12, DGKH, TDRD15, CNTN2, PJA2, MATCAP2, SRD5A2, ACKR4, OTP, NEFL,
PCDH10, GNG2, NRIP1, SCD, SH3GLB1, CCNG2, MAPK8, LMX1A, LGALS12, SNAPC3, LEMD1, PDE3B, CEP41, CBX4, TMTC4, RABIF, IGFBPL1, GDNF, NETO2, IFNAR1, PLCL1, SPOCK1, HECW1, GPM6A, ZEB2,
ANKS1B, SLC24A3, RAB4A, SH3BGRL2, LRRC57, LRRIQ1, TRHDE, MEP1A, CFAP36, DMD, HOXC6, CRACD, DMRT3, DPF3, BRIP1, AGR3, PPM1E, SH3BP5, SPATS2, RUNDC3B, GALNT15, C6orf89, EBF3, MEIS1, CLXN,
VWC2L, MTURN, TP53INP1, CXCR4, SLC26A3, LONRF2, RHOU, CTNND2, MAP1B, ADGRL3, SARAF, ELAVL4, SANBR, MOAP1, KCNH7, MUC13, FILIP1L, TRMT9B, PLCB4, MSMB, NBPF1, TBC1D19, DTD1, HOXA2, PHOX2B,
KCNMB3, GRIK1, LRP1B, SVIP, FBXL2, SLC9C2, NR4A2, CTTNBP2NL, MSANTD3-TMEFF1, TRAK1, PPP1R12B, FAM81B, GNG4, SEPTIN11, ONECUT1, TBC1D30, TTC33, CACNA1C, NECAP1, CNTN3, LCOR, BLCAP, SCG5, RAB2B, REEP1,
IFT88, CD47, HOXB9, LRCH3, SMIM8, IRF2BP2, HCFC2, PAPPA, LONRF3, NRSN1, KLF5, CRIM1, THAP2, FAM110B, SCGN, DNAH14, PNLIPRP3, PITPNC1, SULF2, MOXD1, SPOCK3, FAM135B, TTLL7, PCGF3, ASAH1,
GPR137C, ANKRD46, PRTG, MLLT11, DNAJC27, MSTN, SV2C, FAM120B, SH3GL2, ZNF429, MGAM2, ZNF491, ATXN3, ZNF708, SMYD2, TMEM178A, ZNF611, ATRN, INSIG1, SERINC3, ZNF518B, DNAJC15, POLK, NLGN1, NAV3,
DDAH2, LRRTM4, EDN3, TMEM170B, ASIC2, SOBP, ASB8, HECTD4, MPZ, KIDINS220, MACROH2A2, ADAMTS5, GABARAPL2, UBD, ELMO1, ELOVL4, IQCJ-SCHIP1, FAM229B, PIK3R1, TBPL1, EYA1, VPS37A, KLF9, CELF4, EPHB1,
PPM1L, STARD3NL, RGS4, OCA2, GAB2, WDR47, ZNF33A, TAC1, CCNA1, ELAVL2, NBPF8, TTC3, NDST4, RAB30, PAX3, EPB41L4A, ZNF608, SRRM4, KRABD2, PLCE1, LEPROTL1, KCTD1, LASP1NB, WNT5A, NHLH2,
BORCS7, ZNF441, TAFA2, MMAB, ENKUR, DNAJC12, SERINC1, LIN7A, CLCN3, TMEM232, SULT4A1, OLFM1, CDADC1, PYROXD1, TCP11L1, ETFBKMT, UGT2B4, ODF2L, ABCA5, PNMA2, MDGA2, DYNLT3, PCNX4, TSPAN7, H2AZ2,
SECISBP2L, MSRB3, NCAN, DENND1B, HOXB2, KCNQ3, DCLK1, C5orf24, IL13RA2, MPP3, FGG, GPC2, CNOT6, NRG3, LIX1L, LRRC31, CHST11, ZNF793, CPEB2, TSPAN13, SLC30A4, DAZAP2, ZNF436, NRN1, ZNF250,
NBPF20, POU6F2, CAMK2N1, ADCYAP1, DGKI, GAP43, SUCNR1, LPIN1, BMP3, ZNF385D, RGS8, ZC3H8, IDI1, TBC1D12, PCSK2, GSTA1, PLCB1, ULK2, PDGFD, ZBTB16, PCDH9, HOXB6, EPC1, ENTPD4, MACO1,
ZFHX4, PSD2, C14orf132, S100B, GABRG3, UBL3, TMEM62, ANKRD20A1, AJAP1, CRIPT, RBBP9, HOXB8, C11orf87, KALRN, FRY, PPM1A, PTPRT, NSUN3, SPRED2, SMAD9, NR5A2, PTGR3, AKT3, CERS6, RNF180,
DCUN1D4, CPLX2, GCNT4, GABRB2, MXRA5, LRRC53, COLEC11, LRRC55, MAP9, NALF1, CPEB4, RNF103-CHMP3, ALDH1A2, PBX3, DYRK2, EID2B, CTHRC1, FOXA1, FAM162B, MARCKSL1, TNFAIP1, RETREG1, GABRB1, SYT1, SPA17,
GPR149, PRKG2, UBXN2B, SCAMP1, C1orf21, GRK5, DACT1, VPS13C, PDGFRA, KDM7A, FBN1, ADAMTS6, MYRIP, DPY19L2, FSIP2, PNRC1, HOXB5, FAABTP, LAMP5, ARRDC3, ZNF711, RNF111, FCHSD2, MGAT4A, ADAM12,
PRUNE2, ATXN7L3B, KRABD5, DCC, FABP1, ZFTA, IFI27, ST8SIA3, DNAAF3, KIF5C, SCD5, TMEFF2, CHRM2, TES, DIXDC1, STS, ARID5B, TSHZ2, ULBP3, ATRNL1, STOML3, KLC1, ZMYND10, GABRA2, NFIL3,
CDS2, PPP1R3A, MKRN3, SIPA1L2, CORO1C, EOLA1, SHOC2, CNTN1, CAMK2D, TSHZ1, SRD5A1, PYGO1, TTBK2, SEPTIN6, KIF26B, HERC1, CCDC50, MAN1A2, MYEF2, ST3GAL5, BBOF1, NR2F1, CYLD, TXNDC15, ATAT1,
RAPGEF4, BCL11B, CCNI, GRIK3, GNAO1, BUB1B-PAK6, NCAM1, CCBE1, TAGLN3, MTMR7, ATP8A1, ANKFN1, LRRN3, TMSB15C, SUSD1, TRIQK, SLIT2, FAM161B, UBE2W, MXD1, FSTL5, MIGA1, NEUROD4, FGF9, RPGRIP1L,
NGRN, PHACTR3, MITF, FOXO3, SLC25A27, NKAIN2, SLC46A1, KLF3, PARP11, PIK3CA, PROX1, FJX1, SYNJ1, ZNF33B, NCBP3, HOXC4, KAT2B, ERICH3, ST18, SEZ6L, HP1BP3, CPM, CAMSAP1, TBCK, GSTM3,
MYOF, RNF11, CRMP1, LRCH2, BASP1, ATP6V1G2, UNCX, PGA4, TCTN1, SIAH3, RAB18, ENDOD1, CSRNP3, GVQW3, ST6GAL2, GYPC, NCR3LG1, NEFM, ASAH2B, CNTNAP2, NBPF10, SAR1B, LPAR1, TAPT1, SNCA,
NBPF15, EFCAB7, KLHL8, GFRA1, CACNA2D1, PDZRN3, TRIM69, TTC13, FBXL17, RANBP17, CDH11, GCG, CLDN18, CLSTN2, CSGALNACT1, PPP1R1A, HDX, OPHN1, PCLO, GSTA4, NT5C2, TFAP2B, APBA1, NEK11, MFSD6,
TGFB2, RFK, SLITRK5, SOX11, DMRTC1B, DYNC2LI1, CBLN2, ICA1L, EDIL3, FMN2, BACE1, MAPT, LMBRD2, ABCG2, AMN1, DDC, NAPB, TULP4, CNTN5, RAB11FIP2, ERBB4, CTXN3, CNTNAP5, COX20, SGCD,
ZNF565, ARHGAP9, DIP2C, UNC13C, NKX2-2, STARD4, TMEM97, FOXE1, TMEM169, ELAPOR2, KIFAP3, COL5A2, DAAM1, SLC9A7, FUT9, XPA, ZC3H13, GNAZ, PDE4D, MAPK4, NCAM2, BTBD3, RNF24, SRSF8, FYCO1,
GOPC, ZNF697, HHAT, LZTFL1, ALDH1L2, MAN1A1, INIP, FKBP7, ISCA1, DNAJB9, CDK5R1, TCEAL7, SENP7, GASK1B, NTM, ZNF737, IDS, PEG10, ITFG1, SKA2, CCN4, CFAP221, DPYD, SLC25A14, TMX4,
EGLN1, CALB1, MYT1L, PDIK1L, DDR2, GRIN2A, ANKRD36B, NOVA1, SNAP91, SLC25A53, MEGF11, PCDH20, ZNF699, ZBTB10, ASXL3, RBMS3, MEF2A, AMPH, RAB14, TRPC7, SVEP1, AGR2, CCSER2, RFX3, TUSC3,
ROBO2, TBX3, KIAA1328, SOX6, YPEL1, CDC42EP3, QTMAN, PTHLH, GNAI1, CILK1, SEMA3C, PPP1R2, USP30, KLHL5, RAB6A, RUFY2, VWC2, UBR3, MAPK10, ARL3, MAP4K4, RADX, PTCHD4, INSM1, FZD1,
UFM1, RELN, PLPPR1, GLRA2, RGS17, CD200R1, MALRD1, CNTN4, AKAP9, CDH6, PPIP5K2, CDH8, PKN2, NELL2, MXI1

Down-regulated or lower (1332):
AACS, AASS, ABCA1, ABCF1, ABRACL, ACAA2, ACAD10, ACBD7, ACO1, ACOXL, ACSM1, ACSS3, ACTN1, ADAMTS19, ADAMTS4, ADAMTS8, ADAR, ADCY8, ADGRG2, ADGRV1, ADI1, ADM, ADNP2, AEBP2, AEN,
AFF1, AGPAT5, AHCY, AHSP, AIF1, AIF1L, AIMP1, AIMP2, AIRIM, AK4, AKAP13, AKIRIN1, AKR1B10, ALDH9A1, ALDOC, AMMECR1, AMT, ANAPC1, ANGPTL4, ANKEF1, ANKRD27, ANKRD33B, ANKRD40, ANKRD63, ANKS6,
ANLN, ANO6, ANXA11, ANXA5, ANXA7, AP1S2, AP2S1, AP3B1, APELA, APIP, ARAP3, AREG, ARF3, ARHGAP11A, ARHGAP19, ARHGAP42, ARHGAP45, ARHGAP8, ARHGEF10, ARHGEF18, ASCC3, ASPM, ASS1, ASXL2, ATAD2,
ATG4C, ATL3, ATP10A, ATP1A2, ATP2B4, ATP6V0A2, AUNIP, AURKA, AURKB, AVEN, AXIN2, AXL, B2M, B3GALNT2, B3GALT5, B3GNT2, B4GALT4, BAHD1, BAIAP2L1, BCKDHB, BCL6, BCL6B, BEND3, BIK, BIRC5,
BLM, BMF, BMPR1A, BMS1, BNC2, BORA, BRCA1, BRCA2, BRIP1, BST2, BUB1, BUB1B, C13orf42, C18orf54, C1GALT1, C1orf94, C22orf15, C8orf88, CABLES1, CADPS2, CALD1, CALU, CAPN11, CARMIL1, CARNMT1,
CAVIN1, CCDC117, CCDC34, CCDC63, CCDC88C, CCKBR, CCL26, CCM2L, CCNA2, CCNB1, CCNB2, CCNC, CCND1, CCNE1, CCT5, CD164, CD2AP, CD40, CD52, CD53, CD63, CD9, CDA, CDC123, CDC20,
CDC25A, CDC45, CDC6, CDCA2, CDCA4, CDCA5, CDCA7, CDCA7L, CDH15, CDH9, CDK1, CDK5RAP2, CDK6, CDK7, CDR2, CDYL, CEBPZ, CECR2, CENPE, CENPF, CENPH, CENPL, CENPN, CENPO, CENPU,
CENPW, CEP152, CEP20, CEP55, CEP72, CERS2, CGN, CGNL1, CHAF1A, CHAF1B, CHCHD10, CHCHD3, CHDH, CHEK1, CHEK2, CHKA, CHMP2B, CHRAC1, CHST6, CHURC1-FNTB, CIAO2A, CIP2A, CKAP2L, CKS1B, CKS2,
CLCNKA, CLDN10, CLDN6, CLDN7, CLIC4, CLINT1, CLPSL2, CLSPN, CLU, CMTM4, CNBP, CNKSR3, CNMD, CNN2, CNN3, CNOT1, CNTLN, COA4, COA6, COBL, COL1A2, COL4A1, COL9A1, COLGALT1, COMMD10,
CORIN, CPSF2, CPT2, CRIPTO, CRKL, CRTAP, CRYBG1, CTCF, CTDP1, CTDSP2, CTDSPL, CTNNA1, CTNNB1, CTNND1, CTSC, CTSV, CUL4A, CUZD1, CXCL12, CXCL5, CYP26A1, DAG1, DAND5, DAPK1, DARS1,
DAXX, DAZAP1, DAZL, DBT, DCP2, DCPH1, DDR1, DDX27, DDX56, DENND11, DEPDC1, DEPDC1B, DESI2, DFFA, DGLUCY, DHDDS, DHFR, DHRS2, DHTKD1, DHX33, DHX35, DIAPH2, DIAPH3, DKC1, DLG1,
DLGAP5, DMKN, DNA2, DNAAF5, DNAJC2, DNAJC5, DNASE2, DNMBP, DNMT1, DNMT3B, DOCK1, DOCK5, DONSON, DPEP3, DPH6, DPPA4, DSCC1, DSE, DSG2, DSN1, DTL, DUSP13A, DUSP16, DUSP2, DUT,
DYSF, E2F3, E2F7, EARS2, EBPL, ECHDC2, ECI2, ECPAS, ECSCR, ECT2, EEF2K, EEIG1, EEPD1, EFR3A, EFTUD2, EGLN3, EHD4, EIF2AK4, EIF2S2, EIF3A, EIF3B, EIF4G1, EIF4H, ELL2, ELL3,
ELMO3, EMP2, ENO1, ENOPH1, ENPP1, ENPP5, EOGT, EPB41L2, EPB41L4B, EPCAM, EPHB4, ERBB2, ERBB3, ERCC6L, ERI1, ERVMER34-1, ESCO2, ESF1, ESPN, ESRP1, ESYT1, ESYT2, ETV1, EXO1, EXOC2,
EXOSC7, EXOSC8, EZR, F11R, F2RL1, FAHD2A, FAM111B, FAM124A, FAM20A, FANCD2, FANCG, FANCI, FANCL, FAR2, FBXO5, FCHSD1, FEN1, FERMT1, FERMT2, FEZF1, FGD5, FGF13, FGF4, FGFBP3, FGFR1,
FGFR2, FGFR3, FHIP1A, FILIP1, FIRRM, FKBP14, FKBP4, FKBP5, FLNB, FLT1, FLVCR2, FNDC3B, FOXI2, FOXI3, FOXM1, FOXN3, FOXO1, FRAS1, FRAT2, FSBP, FST, FSTL1, FUBP1, FUCA2, FXYD5,
FZD5, FZD7, FZR1, G2E3, G3BP1, GABRQ, GALNT15, GALNT2, GALNT6, GALNTL6, GANAB, GART, GAS2L3, GATM, GCA, GCDH, GCHFR, GCNT2, GDF3, GDNF, GEN1, GFPT2, GGA2, GINS1, GINS2,
GINS4, GJA1, GJB7, GLB1, GLB1L3, GLDC, GLI2, GNB4, GNPDA1, GNPNAT1, GNPTAB, GOLPH3L, GPBP1L1, GPC4, GPN3, GPR160, GPR176, GPR78, GPX3, GRAMD1B, GRHL2, GRID2, GRPR, GSDMD, GSN,
GSR, GSTT1, GTF2E1, GTF3C2, GUCA1ANB-GUCA1A, GULP1, H1-1, H1-3, H1-6, H2AC11, H2AC4, H2AZ1, H2BC3, H3C7, H4C15, HADH, HAS3, HASPIN, HAT1, HAUS4, HCK, HDAC1, HDLBP, HEATR1, HELLS,
HERC5, HERC6, HES3, HESX1, HEY2, HIBADH, HIF1AN, HIPK1, HJURP, HLA-C, HLA-DMA, HLA-DQB2, HMCES, HMGA2, HMGB1, HMGB2, HMGN3, HMMR, HNRNPAB, HNRNPD, HNRNPF, HNRNPH1, HNRNPL, HNRNPM, HOOK2,
HPS3, HROB, HSD17B4, HSD17B6, HSF1, HSP90AB1, HSPA2, HSPB8, HSPD1, HTATIP2, HTR1D, HTR1F, HTR3A, HVCN1, HYCC1, ICMT, ID1, ID3, IDO1, IFITM1, IGF2BP3, IGFBP4, IL20RB, ILF3, ILRUN,
IMP4, IMPA2, INAVA, INPP5B, INTS2, INTS3, IPO11, IQGAP1, IQGAP2, IQGAP3, IRF3, IRF4, IRF6, ISG20L2, ITGA1, ITGA5, ITGA6, ITGAV, ITGB5, ITM2A, ITM2C, ITPR2, ITPRIPL1, ITSN2, JADE1,
JADE2, JADE3, JARID2, JMJD1C, JPH1, KANK2, KAT7, KCNK6, KCNN2, KCNS3, KDF1, KDM4C, KDR, KHNYN, KIF11, KIF13A, KIF14, KIF15, KIF16B, KIF18A, KIF18B, KIF20A, KIF20B, KIF23, KIF2C,
KIF4A, KIRREL1, KLF16, KLHDC7A, KLHL4, KLKB1, KNL1, KNOP1, KNTC1, KPNA2, KPNA6, L1TD1, LAMC1, LAPTM4B, LARS2, LCK, LDB2, LDHD, LGMN, LGR4, LHFPL2, LHPP, LIF, LIMA1, LIMD1,
LIN28A, LIN9, LITAF, LMCD1, LMNB2, LOC102724560, LONP1, LPCAT1, LPIN2, LPP, LRBA, LRIF1, LRIG1, LRIG3, LRR1, LRRC59, LSM12, LSM14A, LSM6, LTBP1, LUZP1, LYAR, LYN, MAD2L1, MAD2L2,
MADCAM1, MAGT1, MAL2, MAN2A1, MANBA, MAP2K1, MAP4K1, MAP7, MAP7D3, MAPK14, MAPKAPK3, MARVELD1, MARVELD3, MASTL, MAT1A, MAT2B, MATK, MB, MBNL3, MBOAT1, MCC, MCCC2, MCM10, MCM3, MCM4,
MCM6, MCM7, MCU, MDH1, MDN1, MED12L, MED14, MEGF10, MELK, METTL22, MFGE8, MGST1, MIA3, MID1IP1, MIS18A, MIS18BP1, MIX23, MKI67, MLEC, MMACHC, MMP12, MMP28, MMS22L, MND1, MNMIP1,
MOB1A, MOCOS, MPHOSPH9, MPP7, MRPL11, MRPL37, MRPL40, MRPL9, MRPS15, MRPS35, MSH6, MSL3B, MSN, MT1X, MT2A, MTA3, MTARC1, MTCH1, MTFR2, MTMR12, MTMR14, MTOR, MTX1, MTX3, MYB,
MYBL2, MYBPC2, MYH10, MYH14, MYH2, MYLIP, MYO10, MYO19, MYO1D, MYO1E, MYO5C, NAA25, NAALADL1, NACC2, NAF1, NANOGP8, NAPRT, NARS1, NASP, NAT10, NAT8, NCAPD2, NCAPD3, NCAPG, NCAPG2,
NCAPH, NDC1, NDC80, NDUFAF7, NEK2, NFATC4, NFE2L3, NHERF1, NIBAN1, NID1, NIF3L1, NINL, NIP7, NME4, NMRK2, NOC3L, NOL10, NOLC1, NOM1, NOP56, NOTCH2, NPC2, NPM1, NPR1, NR3C1,
NRARP, NRBP1, NRIP3, NSUN2, NSUN5, NSUN7, NUCKS1, NUDT5, NUF2, NUMB, NUP188, NUP205, NUP37, NUP43, NUP50, NUP54, NUP62, NUP93, NUP98, NUSAP1, NXN, NXT2, OAT, OCLN, ODAD2,
OGDHL, OIP5, OLFML2A, OLFML3, OPTC, OSBPL10, OSTF1, OTX2, OVOL1, OXNAD1, P2RY1, P3H2, P4HA1, PA2G4, PABIR2, PABPC1, PABPC4, PADI3, PAICS, PAPLN, PAPSS2, PAQR5, PARD3, PARN, PARP1,
PARP12, PARP14, PARP4, PARPBP, PATJ, PAWR, PAXIP1, PBK, PCDH18, PCDHGA6, PCID2, PCK2, PCLAF, PCNA, PCOLCE2, PDE3A, PDE5A, PDE6G, PDIA4, PDIA5, PDLIM5, PDPN, PDSS2, PDXDC1, PDXK,
PFAS, PFKP, PFN1, PGAM4, PGM1, PGM2, PHACTR2, PHC1, PHF13, PHLPP1, PI4K2B, PIAS2, PIGN, PIK3C2A, PIK3R4, PIM2, PIMREG, PIP5K1B, PIR, PKP4, PLAAT3, PLAG1, PLAU, PLCH1, PLCXD1,
PLD2, PLEKHG6, PLIN3, PLK1, PLK4, PLOD3, PLPP1, PLPP3, PLS1, PLS3, PM20D1, PMAIP1, PMF1-BGLAP, PMPCA, PNKP, PODXL, POFUT1, POLA1, POLA2, POLE2, POLK, POLR1A, POLR1D, POLR1G, POLR3G,
POP5, POTEF, PPARGC1B, PPM1B, PPM1H, PPP1R1B, PPP1R3B, PPP2R5A, PPP4R4, PPP6R3, PPY, PRC1, PRDM14, PRDX1, PREX2, PRKCA, PRKCI, PRKCQ, PRKDC, PRNP, PROKR2, PROM1, PRPF3, PRPF38B, PRR11,
PRR13, PSAT1, PSIP1, PSMD11, PSRC1, PTAR1, PTCD3, PTGFRN, PTGIS, PTGR1, PTMA, PTPN11, PTPN14, PTPRK, PTPRZ1, PTTG1, PUS7, PXDN, PYCARD, PYGL, QKI, QSOX2, QTRT2, RAB29, RAB34,
RAB42, RABGAP1L, RAD18, RAD51AP1, RAD54L, RANBP1, RARG, RASGEF1A, RASL12, RASSF3, RASSF7, RAVER2, RBM15, RBM25, RBPMS, RCC2, RECQL, REPS1, REST, REXO2, RFC2, RFC3, RFC4, RFC5, RFFL,
RFLNB, RFWD3, RGS5, RHNO1, RHOA, RHPN2, RIDA, RIMS4, RMI2, RNASEH2B, RNF213, RNPEP, ROCK1, RORA, RPA3, RPF2, RPP25, RPSA2, RRAS2, RRM2, RRS1, RTKN2, RUMY2, RYK, RYR1,
S1PR5, SACK1D, SACK1F, SACM1L, SALL2, SALL4, SAMHD1, SAV1, SCGB3A2, SCLY, SCN5A, SCO1, SCPEP1, SDC4, SDHD, SEC14L2, SEC14L5, SEC24D, SELENOM, SEM1, SEMA4A, SEMA5B, SEMA6A, SEMG1, SENP2,
SENP3, SEPHS1, SEPTIN10, SEPTIN2, SERBP1, SERINC5, SERPINB9, SERPINH1, SESN3, SF3B3, SF3B4, SFRP1, SFRP2, SGMS1, SGO1, SH3BGRL, SH3BP4, SH3D19, SHC1, SHCBP1, SHISA2, SHMT1, SHQ1, SHROOM3, SIN3A,
SINHCAF, SIPA1L1, SIX4, SKA3, SLBP, SLC11A2, SLC12A8, SLC16A1, SLC16A2, SLC19A1, SLC19A2, SLC1A5, SLC25A13, SLC25A15, SLC25A2, SLC25A21, SLC29A1, SLC2A1, SLC2A10, SLC2A14, SLC2A3, SLC31A1, SLC38A4, SLC39A1, SLC39A11,
SLC39A14, SLC39A4, SLC3A2, SLC41A1, SLC43A1, SLC43A3, SLC44A1, SLC4A11, SLC66A3, SLC6A6, SLC6A8, SLC7A3, SLC7A8, SLTM, SMAD4, SMARCC1, SMC4, SMCO4, SMCR8, SMIM10L2B, SMIM20, SMIM3, SMIM30, SMPDL3B, SNAP23,
SNCB, SND1, SNRPA, SNRPC, SNRPF, SNRPG, SNRPN, SNTB1, SNX25, SNX9, SORL1, SOX2, SPAG5, SPATA13, SPATS2L, SPC24, SPIB, SPINT2, SPPL2A, SPRY4, SPTLC1, SQSTM1, SRP68, SRRM1, SRSF1,
SRSF2, SRSF7, SSC4D, ST6GAL1, STAC2, STAT1, STAT3, STAT6, STC1, STEAP2, STIP1, STK17B, STK24, STK26, STK38L, STOM, STON1, STT3A, STX3, SUCLG2, SUN1, SUPV3L1, SURF4, SWAP70, SYNDIG1L,
SYPL1, SYT6, TACC3, TALDO1, TAPBP, TARS1, TBC1D1, TBC1D22B, TBC1D31, TBC1D4, TC2N, TCEA1, TCF19, TCF7L2, TCL1B, TDRP, TEAD2, TEAD4, TEK, TENT5B, TERF1, TESC, TESK2, TESMIN, TEX15,
TEX19, TFB1M, TFDP1, TFDP2, TFE3, TGFA, TGFB1, TGIF1, TGIF2, THBS4, THRAP3, TICRR, TIMCC, TIMELESS, TIMM50, TJP1, TJP2, TK1, TLCD1, TLCD3A, TLK1, TLN1, TMBIM6, TMEM102, TMEM126B,
TMEM132B, TMEM141, TMEM150A, TMEM170A, TMEM243, TMEM35B, TMEM64, TMPO, TMT1A, TMTC1, TMX1, TNFAIP8, TNFRSF11A, TNFRSF1A, TNFRSF8, TNPO3, TOM1L1, TOMM34, TOP1MT, TOP2A, TP53, TP53BP2, TPM1, TPM2, TPM3,
TPMT, TPST2, TPX2, TRAM1, TRDN, TRERF1, TRIB1, TRIM24, TRIM54, TRIM56, TRIM59, TRIM6-TRIM34, TRIM65, TRIM71, TRIML2, TRIP10, TRIP13, TRIP6, TRMT112, TSACC, TSLIG3A, TSLP, TSPAN12, TSPAN33, TSR1,
TTC31, TTC39B, TTC4, TTF2, TTI1, TTK, TUBB6, TUBGCP3, TWF2, TXLNG, TYW3, UACA, UBE2C, UBE2K, UBR5, UCK2, UCMA, UGP2, UGT3A2, UNC13D, UNC5B, UNG, URB2, USO1, USP13,
USP28, USP32, USP44, USP9X, UST, UTP20, UTRN, UXT, VAC14, VANGL1, VASP, VCL, VGLL3, VOPP1, VPS26C, VRK1, VRTN, VSIG10, VSNL1, VWDE, WDFY1, WDHD1, WDPCP, WDR1, WDR18,
WDR43, WDR45B, WDR5, WDR62, WDR76, WEE1, WFIKKN2, WRN, WWC1, WWC2, WWC3, XK, XPOT, XRCC2, XRCC6, YARS1, YARS2, YBX1, YBX3, ZBED1, ZBTB2, ZBTB24, ZBTB3, ZBTB42, ZBTB44,
ZC3HAV1, ZDHHC20, ZDHHC23, ZDHHC5, ZFP42, ZIC2, ZIC3, ZIC5, ZMYND8, ZNF101, ZNF107, ZNF207, ZNF215, ZNF217, ZNF367, ZNF398, ZNF483, ZNF507, ZNF551, ZNF587B, ZNF589, ZNF649, ZNF724, ZNF730, ZNF75D,
ZNF814, ZNF850, ZNF860, ZNF90, ZNF93, ZSCAN10, ZWINT
